Set: LJP006 HS578T 3H-PHA-793887-1.11
Species: Homo sapiens
Database: Enrichr library LINCS L1000 Chem Pert
Set type: genes differentially expressed after treatment with a drug or compound
Resource: https://clue.io/

Up-regulated or higher (54):
- ABAT (4-aminobutyrate aminotransferase)
- ACAA1 (acetyl-CoA acyltransferase 1)
- AMFR (autocrine motility factor receptor)
- APLP2 (amyloid beta precursor like protein 2)
- APPBP2 (amyloid beta precursor protein binding protein 2)
- ARHGDIB (Rho GDP dissociation inhibitor beta)
- ARMCX2 (armadillo repeat containing X-linked 2)
- ASNS (asparagine synthetase (glutamine-hydrolyzing))
- BEX1 (brain expressed X-linked 1)
- CCL5 (C-C motif chemokine ligand 5)
- CD40 (CD40 molecule)
- CDH11 (cadherin 11)
- CERS6 (ceramide synthase 6)
- CFB (complement factor B)
- CLIC3 (CLIC family member 3)
- COL6A3 (collagen type VI alpha 3 chain)
- EIF2S3 (eukaryotic translation initiation factor 2 subunit gamma)
- EIF5A (eukaryotic translation initiation factor 5A)
- EPHA3 (EPH receptor A3)
- EREG (epiregulin)
- FLRT2 (fibronectin leucine rich transmembrane protein 2)
- HAPLN1 (hyaluronan and proteoglycan link protein 1)
- IFITM1 (interferon induced transmembrane protein 1)
- IFITM2 (interferon induced transmembrane protein 2)
- IGHM (immunoglobulin heavy constant mu)
- IGKC (immunoglobulin kappa constant)
- IGL (immunoglobulin lambda locus)
- IKZF1 (IKAROS family zinc finger 1)
- ITM2A (integral membrane protein 2A)
- KRT17 (keratin 17)
- LCN2 (lipocalin 2)
- MAGED2 (MAGE family member D2)
- MATN2 (matrilin 2)
- ME1 (malic enzyme 1)
- MET (MET proto-oncogene, receptor tyrosine kinase)
- MGP (matrix Gla protein)
- PECAM1 (platelet and endothelial cell adhesion molecule 1)
- PF4 (platelet factor 4)
- PLS3 (plastin 3)
- PRKAR2B (protein kinase cAMP-dependent type II regulatory subunit beta)
- PRKCH (protein kinase C eta)
- S100A2 (S100 calcium binding protein A2)
- SELENOW (selenoprotein W)
- SERPINA1 (serpin family A member 1)
- SERPINE2 (serpin family E member 2)
- SMARCD3 (SWI/SNF related BAF chromatin remodeling complex subunit D3)
- SORD (sorbitol dehydrogenase)
- SQOR (sulfide quinone oxidoreductase)
- SULT1C2 (sulfotransferase family 1C member 2)
- TM4SF1 (transmembrane 4 L six family member 1)
- TNFSF10 (TNF superfamily member 10)
- TRAC (T cell receptor alpha constant)
- TRD (T cell receptor delta locus)
- TSPAN8 (tetraspanin 8)

Down-regulated or lower (61):
HES1, CDCA4, RPL10, PSRC1, UBE2S, KDM3A, DICER1, OSR2, HILPDA, HOXB6, LDLR, MYC, DNAJB1, JUN, MCL1, EIF4A1, EIF5, CXCL12, GAS1, BASP1, JMJD6, TAF1D, DUSP6, AURKB, ADM,
PIK3R1, HEY1, DDIT4, ZFP36L2, RBPJ, INSIG1, HOXA5, BAMBI, AKAP12, SPON2, IER5, CA8, MEIS2, GADD45B, NRCAM, TFAP2C, HSPA2, IER2, HJURP, CKS2, SINHCAF, ARL4C, MME, SGK1, MAT2A,
SLC38A2, HMOX1, CDC25A, NCK1, SRSF7, DUSP5, H2AX, IRS2, HOXA10, TFAP2A, BTG1
